Vitro-Stimulated Relafl Flcd19-Cre Rela GSE58972 1
Mus musculus, Enrichr library RNAseq Automatic GEO Signatures Mouse

Study: GSE58972
Set type: genes differentially expressed between conditions of a GEO RNA-seq study

Up-regulated or higher (250):
Cxxc5, Gpr174, Tnfrsf13b, Slc7a5, Ngp, Scaf11, Dusp5, Adgrg1, Pank3, Il6, Tbl1x, Tmem243, Ctdsp2, Bcl2l1, Add3, Yars2, Lmo2, Mdfic, Lrp10, Map4k1, Dusp16, Cd44, Cemip2, Nefh, Tcf7,
Bank1, Dennd4c, Il2ra, Ebi3, Dnah12, Lag3, Grm6, Niban3, Btaf1, Pde12, Tef, Dnm3, Coro2a, Arhgef18, Cd63, Scarb1, Etv3, Smagp, Prkar2a, Irf4, Zfas1, RP23-74O12.6, Slc6a6, Cbfb, Rps6ka3,
Hdac7, Zmym5, Cited2, Clstn1, Slc19a1, Ccl3, Pdlim1, F9, Plec, Ptpn22, Jun, Ifnlr1, Hmces, Trib2, Hbb-bt, Mbp, Hap1, Rhof, S100a8, Stat5a, Cdc42se2, Dgkh, Bend3, Pgk1-rs7, Ubtf,
Trib1, S100a9, Icosl, Serpinb9b, Ocln, Csf3r, Cd24a, Gm21596, Grsf1, Vsir, Anp32a, Gm8520, Sell, Hsd11b1, Cdca4, Serpinb6b, Mcoln2, Tnik, Clcf1, Appl1, Cd19, Hsph1, Themis2, Mmp9, Ptms,
Eea1, Impdh1, Ptprj, Trib3, Gcnt1, Egln1, Ccr7, Ldlr, Tmem267, Foxn3, Eml5, Adgre1, Prkca, Abca7, Ctps1, Nab2, Reep3, Clip1, Ripor2, Tbc1d10b, Thop1, Camk1d, Csk, Txnrd1, Myc,
Sh2d6, Scn4a, Igha, Ypel3, GM21967, Zfp318, Mat2a, Mapk12, Cers6, Pcdhgc3, Pld4, Pi4ka, Txnip, Rps6ka1, Ccl4, Nfatc1, Penk, Rfk, Cbx4, Dcp2, Ccdc50, Rassf3, Bcl6, Lzts2, Tnfrsf13c,
Chd4, Trbc2, Nr4a1, Vat1, Chd3, Bcat1, Zc3h12c, Myo1c, Irf8, Alpl, Slc16a1, Zbtb32, Rnf227, Gm8116, Cblb, Gm14648, Chst3, Marveld2, Crisp3, Dusp4, RP24-560O24.2, Id3, Jund, Phf23, Rnf144a,
Slc15a2, Rubcn, Rcor1, Adam19, Crim1, Gm10241, Brwd1, Epop, Dhcr24, Sat1, Klf2, Fubp1, Pou2f1, Lmo4, Tspan2, Shisa8, Serpinb9, Hpgds, Nfkbiz, Tyro3, Stk39, Tspan5, Rufy3, Tet2, Apoe,
Syce1, Lck, Kbtbd11, Card6, Lpp, Ell3, Mllt6, Fcrl1, 4930523C07Rik, Rasa3, Spn, Pou2f2, Dusp14, Rps13-ps1, Gm9531, Ogt, Ltf, Prkab2, Rasgef1b, Hnf1b, Fgd2, Cyp4f18, Mthfsl, Hdac9, Septin11,
Itgam, Alcam, B4galnt1, Dhx40, Ppp1r15a, Peli1, Nol4l, Ide, 1110059E24Rik, Akna, Mxi1, Rag1, Dyrk2, Heg1, Snx9, Il1b, Nmrk1, Ciart, Colgalt1, Sox12, Klf3, Rap1b, Cd72, Sh3bp5, Rps15a-ps8

Down-regulated or lower (250):
1600014C10Rik, Adap1, Adar, AI607873, Ankrd33b, Apobec3, Arl4c, Ass1, Axl, B2m, B3gnt7, B4galt5, Basp1, Bax, Bbc3, BC094916, Bhlhe40, Birc3, Bst2, Carmil3, Carnmt1, Ccng1, Ccnyl1, Ccr6, Ccser2,
Cd40, Cd69, Cd74, Cd82, Cdk5r1, Cdkn1a, Cdon, Cep162, Cep85, Chd9, Chst10, Ciita, Cmip, Cmpk2, Cmtr1, Cnbd2, Coq8a, Csf1, Ctss, Cyba, Ddias, Ddit4, Dglucy, Dhx58, Dnase1l3,
Dock10, Dpp4, Dstn, Dtx3l, Eif2ak2, Eif2ak3, Enc1, Epsti1, Etv6, Fas, Fcer2a, Fnbp1, Gbp10, Gbp4, Gbp5, Gbp6, Gbp9, Glipr1, GM11518, Gm12250, Gm16464, Gm6548, Gng4, Grap, Gtse1,
Gvin-ps4, Gvin1, Gvin2, Gvin3, H2-Aa, H2-Ab1, H2-DMb2, H2-Eb1, H2-Eb2, H2-K1, H2-T22, H2-T23, H2-T24, Helz2, Herc6, Hsh2d, Hspg2, Icam1, Ier5, Ifi203, Ifi206, Ifi208, Ifi213, Ifi27, Ifi27l2a,
Ifi30, Ifi35, Ifi47, Ifit3, Ifit3b, Ifitm3, Ift140, Ighm, Ighv1-55, Igkc, Igkv1-135, Igkv12-89, Igkv14-126, Igkv4-55, Igkv4-86, Iglc1, Iglv1, Igtp, Ikbke, Il16, Il4i1, Il9r, Inka2, Inpp5d, Irf7,
Irf9, Irgm1, Irs2, Isg15, Isg20, Itgb3, Itsn1, Jchain, Kdm2b, Kynu, Laptm5, Lgals3bp, Lgals9, Lilrb4a, Lilrb4b, Limd2, Lpxn, Ltb, Ly6a, Ly6e, Ly75, Lynx1, Lyst, Malt1, Marcksl1,
Me3, Mid1, Mideas, Mitd1, Mki67, Mndal, Mov10, Mreg, Ms4a4c, Mx1, Mx2, Mzb1, Nfkb2, Nfkbia, Nfkbie, Nlrc5, Oas1a, Oas1b, Oas2, Oas3, Oasl1, Oasl2, Ogfr, Parp14, Parp9,
Pdcd4, Phlda3, Pik3ap1, Pim1, Pkib, Plekho2, Plxnd1, Pml, Ppfibp2, Ppm1l, Psd, Psmb9, Psme1, Psme2, Psrc1, Rab21, Rab30, Rac2, Rapgef1, Rela, Relb, Rigi, Rnf213, Rps13, Rsad2,
Rtp4, Samd9l, Sdc3, Serpina3g, Setdb2, Sgpl1, Sh3pxd2a, Shisa5, Slc19a2, Slc43a3, Slfn5, Slfn8, Snx20, Sp100, Sp110, Spata13, Stat1, Stat2, Sting1, Stx11, Syngr2, Tank, Tap1, Tapbp, Tdrd7,
Tlr7, Tmem184b, Tnfaip3, Tnfrsf10b, Tnfrsf9, Top2a, Tor3a, Tpst2, Trafd1, Trim12a, Trim12c, Trim25, Trim30a, Trim30b, Trim30d, Trim34a, Trim56, Trim7, Uba7, Usp18, Xaf1, Xlr4a, Zbp1, Zmat3, Zup1
